Organism: Homo sapiens
Source: Enrichr library Sciplex Drug Perturbation Signatures 2025
Set type: genes differentially expressed after treatment with a drug or compound
Resource: https://jaspar.elixir.no/

Up-regulated or higher (499):
DFFA, MICU1, SORCS1, HNRNPR, VAPB, PDS5A, CPQ, CEP192, THSD4, POTEF, MMS19, PDCD4, IFI6, TANC2, GNAQ, VHL, SRPK1, METTL15, TBCD, CHST11, PRKCI, FHIT, CMC4, FASN, SNX1,
THOC2, VEGFA, SETDB1, SCMH1, MACF1, CRTC1, LARP4B, DROSHA, SPG7, ADAM15, ZNF592, MED27, RAD18, ATPAF1, CLYBL, REPS1, ABCA8, JARID2, RPL31, HEXB, ACIN1, CNNM2, PTGER3, PTPN2, SMAD2,
LYRM4, NDUFB11, GTF2H3, PICALM, PHF20, SFXN1, ZFPM2, ATE1, CNST, ZFAND6, DMXL1, TSC22D4, NVL, EEA1, CDK6, EPG5, LDHA, IARS1, SCAPER, ACSS2, SMARCC1, GNPDA1, RAB40C, TMOD1, ENOSF1,
DNAJC6, SIK3, CAPZA2, DAPK1, ADGRB3, SSBP2, PNISR, DARS1, PSMD3, IGSF1, FAM178B, MPHOSPH9, KIF13A, MOB1B, VTA1, CUL1, RBMX, AFF1, SORBS1, RCSD1, ODR4, RBM15, MRPL13, RSL1D1, EPC1,
SAP130, ABCA7, TOP2A, XRRA1, ARID1B, UPF2, IP6K1, FAM13B, WIPI2, PFKFB4, GPR107, TBL1XR1, LATS1, MEIOB, SMG6, NUP214, PTGES3, BMP2K, E2F3, ARHGAP35, UBR2, ATL2, ERMP1, KDM3B, DAXX,
BMPR2, MORC3, TAF1, PACS1, FAM78A, TFB1M, POLA2, CNOT1, USP32, POFUT4, ZZZ3, PSMD5, HNRNPD, RPL18, MTDH, SKIL, PDE3B, KAZN, ERGIC3, AKAP8L, DCAF6, PITRM1, SCLT1, TIMP1, PRIM2,
DEK, DNAJC1, KIF22, ITGA5, HMGCS1, HIC2, GABRG3, ACBD6, CDC73, COX15, NFATC3, CDK19, CCT5, RC3H2, TXNIP, ERBIN, STXBP5, AKAP9, BLTP3A, DHDDS, SENP7, TOR1AIP1, UBE3C, TMEM135, MAPRE2,
RICTOR, CEP57L1, ADAM17, XRN1, ACTR3C, LOC112694756, USP15, SMARCC2, RACK1, POFUT3, CLASRP, EIF3B, MAP3K4, ECSIT, CAMKMT, ZMYM5, ZNF609, SELENOF, GATAD2A, LCLAT1, UBA6, TMCC1, RAD17, ATXN7L1, KCMF1,
BICRAL, RNF138, PRKCB, UBR5, STIL, GAPVD1, NPEPPS, BABAM2, KSR1, ASH1L, ADIPOR2, CYP20A1, SEC22A, RNASE3, NKIRAS2, AASDH, ANXA1, KCNMB3, FOXK2, KLHL20, KRT19, TULP4, DSCAM, HERC4, HBA1,
PPM1E, ZSWIM6, NR2F2, ANKRD12, SLC38A2, MYH10, LTBP1, ARB2A, RAD23B, PRRC2B, RABGAP1, WSB1, SLC71A2, RALGPS2, GOLM2, CTCFL, ARPP19, HDAC8, LARP1B, FGGY, UBR4, ESYT1, GLMN, POGZ, RPS23,
CTNNBIP1, DPH6, MYO18B, ATG13, SLC31A1, PRC1, SRRM2, MARK4, MBOAT2, EDARADD, TET1, HNRNPUL1, ANKRD28, PRDX5, NBAS, SAFB, ARL15, CASP8AP2, MTHFD1L, NFIA, POLE, MTBP, ADNP, KDSR, WDR70,
TESK2, GLS2, KDM3A, RPRD2, BRD1, CLINT1, GALNTL6, NMU, ALDH1A2, FAM120A, G3BP1, PDSS2, SLC25A21, C2CD2, E2F7, MROH1, SULF2, NRIP1, SEC24C, SLC2A3, AAK1, RAD9A, MYO1D, VPS41, SREBF2,
SLC25A37, RPN1, LRIF1, MAP4K3, SLC25A26, COPB2, SLC35A4, MAP3K5, MRAP2, RLF, BRD4, COLGALT2, MED15, PSMA5, PHB2, POU2F1, ZCCHC4, USP34, ASH2L, DCBLD2, KDM2A, NOC2L, TBK1, RAP1B, ACTR2,
ZKSCAN1, NCOA6, MSI2, CHD9, SLC35E1, PKM, KDM4B, RNGTT, IFT52, TENM1, MNAT1, ADAM10, ABHD3, PRMT7, LMNA, PTPRB, LIMA1, SEC31A, ZFR, XYLB, RAB33B, LSM3, MED12, MACO1, RBFOX2,
STRBP, ARHGEF3, SEM1, DENND4C, SUPT6H, RPLP1, SCYL2, SCML2, NSMCE2, SLC3A2, EPB41, BACH2, TAF4B, CDC7, TBC1D8, ERMAP, MMS22L, MEF2C, TMEM116, DIDO1, XIAP, ATAD2, SRPK2, TMEM108, SCAND3,
SLC39A6, ROCK2, SMARCA4, EZH1, BCL11B, TES, POLK, PRKDC, KLHDC10, SLC9A8, KIF5B, WRN, COG5, TCF12, ARHGAP15, RNF217, AEBP2, RTN3, SNX6, ENSA, COX7A2L, YIF1B, RORA, TAMM41, ALAD,
TFDP2, RPL37A, RAD21, OGT, MKLN1, HACD3, PPFIA1, P4HA1, NCOA7, DNAJB6, LIN28B, SDCCAG8, NDUFS5, MICAL3, PLEKHH2, BCAS3, FOXO3, TIMM23B, SRFBP1, ALDH1L2, DCTN4, PLEKHM2, RAPGEF2, PARD3B, RAD54L,
SATB2, ZGRF1, USP53, CAPZA1, PIK3CA, YTHDF2, NKTR, DYNC2I1, KIAA1958, FOXJ3, GTF3C3, FBXO11, SOAT2, ATXN3, ZMYM2, CALN1, ZNF106, HMBOX1, SFSWAP, ORC3, GART, SLC44A5, NARS2, ATF5, ELP2,
TAF15, ZNF124, MLLT10, PRAME, POLG2, SQSTM1, H2AZ1, PHIP, CDK5RAP2, KRIT1, XRCC2, WASF2, DIAPH3, CALR, ANKRD11, DYM, PLD3, RNF130, WDR41, FBXO28, MAP2K2, QKI, EPS15, CASP9, RREB1,
RPN2, CLIC4, STX8, PTOV1, UBE2D3, ATG10, CEP350, FCHO1, NLK, AQR, ADARB1, UAP1, MAST4, CENPK, MBTD1, NAA15, PPP6R3, MSH3, VWDE, ENPP3, SMIM8, GARRE1, IGF2BP3, CCNB1

Down-regulated or lower (498):
NUCB1, CSDE1, XRCC5, SNX29, TNFRSF8, TAGLN2, CCSER2, PTK2, DGCR2, SUGP2, LONP1, SF3B1, ABCB10, MPHOSPH10, RAB31, HBE1, ZFAND3, RELN, ESR2, HMGCL, SENP5, SCFD2, SMYD3, TASOR2, ZC3H7B,
FBXL13, BCAP29, IGF2BP1, TAF4, TBC1D32, PTK2B, TMPO, DNAJC9, TRMU, RUNX1, BICD1, PHYKPL, PA2G4, TCERG1, HNRNPU, TFRC, WDR45, BRIP1, CAPN7, SIPA1L1, RERE, UQCRC2, BTBD7, SSH2, RPL22,
AK1, MCM3AP, NSRP1, ST3GAL1, TUBA1C, SMIM44, CSE1L, VASP, PUM3, UBE2O, TADA3, TAF2, MUSK, OSTC, PRKD3, PARD3, CTDSPL2, MARCHF6, NFE2L1, HIP1, F2RL3, FDPS, PCCA, FAM222B, MAPK1,
RUFY1, RC3H1, ACLY, ZFYVE28, SLC25A17, ARHGAP24, ST6GAL1, MRPS35, SF3B3, SRRT, PRKAR2A, CORO2A, GMDS, WDR20, LNPK, EML2, ILRUN, ANK3, NME7, P2RX1, EIF1, SUPV3L1, TOP2B, CCDC88A, TCF7L2,
TPCN1, CRPPA, SUPT16H, HSPA5, POM121, ACADM, CDYL, TPR, CREB3L1, ZEB2, UBE4B, MAPKAP1, BST2, PABPC4, IMMP2L, SOS1, FLNC, NR6A1, F8, VCF1, MAP4K4, ARFGEF1, EIF3A, EIF4B, CENPN,
TNFAIP8, NCKAP1, FAM168A, PXDN, CDC27, UBE2D2, DCAF10, HDLBP, CCM2, SLC6A6, DNAJC7, ADGRE2, MVD, NF1, PARVB, SPRED2, IMMT, XXYLT1, PUM2, JMJD1C, ARHGAP12, TCEA1, PITPNB, FLYWCH1, NFE2L2,
ZBTB35, UBE2R2, HNRNPC, KIDINS220, NRF1, UNK, SGMS1, ATP2B1, CREBBP, FANCA, CAPN2, ARHGAP11B, RPS19, ATP2A2, MIB1, SNRNP70, LRBA, AP1G1, TSLIG1, RCC1, SOX6, TNKS, SSBP4, FAM117A, TMC6,
ERGIC1, BSG, PDE4D, RPS6KA3, KIF4A, SCAI, RHOT1, BUB1B, RANBP10, NFX1, SAR1A, GBE1, FAM20B, TM9SF3, TRA2A, RNF157, USP36, LDLRAD3, FGD6, ADGRE5, AIG1, HIPK2, PPARD, MCM5, URB1,
FAF1, SSR1, ARRB1, ZNF83, TPX2, DSG2, CDK12, EYA3, HS3ST3A1, RBM20, GAPDH, GALK2, SNX4, GRIN2D, PCDH9, CTR9, PPP2R5C, TRPS1, LPIN2, LARS2, DDX1, ZNF292, SUMF2, SIK2, GOT2,
SUSD1, CBFA2T2, DIAPH1, KARS1, ZNF121, SSX2IP, SIRT2, HDAC2, ARID1A, RPL15, SUB1, APRT, UGGT2, IGBP1, VPS13B, FER, ITFG1, CARS1, SUCO, AP2M1, ACSM3, MSH2, RPL18A, PSMD11, ANXA7,
SKA2, SDHA, CLIP1, HYOU1, EXOC6, SCFD1, NFYC, MBNL1, HSP90AA1, WDR43, SHTN1, PAFAH1B1, COMT, WDR26, UBN1, MED13, ARID4B, SCN9A, GATA1, SLC25A12, PIKFYVE, GSR, PPA2, ATRX, NECTIN2,
EIF4G3, SLC7A11, RBM19, RHEB, EXOSC10, TTC7B, DENND5A, RFX2, LAPTM4B, YTHDC2, IGF2BP2, AMOTL1, SETD5, TYK2, PTP4A2, RNPEP, ANAPC11, YWHAQ, ASAP1, SZRD1, MCAM, MRPL37, NUCKS1, COASY, THRAP3,
HELZ, ANKRD17, RNF168, UBP1, CD2AP, PLIN3, TRAPPC10, MCM9, MBOAT7, NUP153, XRCC6, ATF7IP2, ABHD2, CRKL, PPP6R2, H3-3B, TULP3, AGO3, RAD51B, COP1, SBNO1, ST3GAL2, BIRC6, TGFB1, ACO2,
GTF2E2, CRADD, EPC2, VMP1, LARP1, BCR, SIL1, SET, BNIP3L, ZNF326, POLR1A, CHD8, DSTYK, B3GALNT2, TAOK3, PRPF40B, DMXL2, PSMD1, RAB10, HADHA, PTPRC, LYRM7, ZNF627, NCAM2, NUFIP2,
AFG1L, PUM1, TBC1D20, SACM1L, MND1, POLR1B, KPNB1, BRAF, GSE1, SLC25A33, ZDHHC14, MSN, ILF3, PSME4, UBR1, NRDC, CKAP5, HERC1, GNGT1, ORAI2, IPO9, MAP4, NDUFS6, GLB1, TOX4,
BCL2L1, PTPN11, MAPK14, FAM168B, CAPRIN1, RNF169, SFPQ, KIF18A, SLC39A11, NCLN, MAP2K1, PHLPP2, STRN3, SEC22C, TMEM245, WT1, TMEM273, FARS2, CASS4, ACACA, SLC7A6, FLNB, ATP6V0A1, ARID2, AGAP1,
SYNJ2, STRIP2, KMT2A, MORF4L1, AKIRIN1, AGAP3, GLG1, NEB, CTBP2, EXOC2, TJP1, CHCHD3, PPP3CA, SERINC1, HMGA1, CANX, RPS6, CUX1, KIF1B, RPS9, CDC42BPA, RBL1, RCC1L, NALF1, TRPC4AP,
SEMA3A, HPCAL1, AGO1, FLT1, UBTF, DPY19L4, RYBP, RAI14, ITGA2B, SELENOI, RAB14, PPP1R12A, PDPK1, FNDC3B, RAB2A, LEPROTL1, DNAH14, RPLP2, HECTD4, R3HDM2, DDX56, NUP210, WNK1, CHD1L, SLMAP,
AGPS, HEATR1, AHNAK, PTPN7, SMURF1, NAV1, ANKMY2, UBAP2L, ZNF431, NSD1, RBSN, DPP8, ABCC5, RBM6, GALNT5, CDC123, KIF14, FYB1, SUPT3H, TFCP2, PTPN12, STON2, PROC, PTH2R, H2AZ2,
PIBF1, PROS1, OSBPL9, FCHO2, SND1, CDC45, TEAD1, GSK3B, RHAG, CEP295, RAB11FIP1, NELFA, LRP12, VPS39, DCAF7, ATG7, KHDC4, RMND5B, YARS1, RABEPK, CDK8, POLR2B, DENND1A

Gene list: K562 PF-3845 100NM 24H
